Organism: Homo sapiens
Source: CM4AI KOLF21J CRISPRi Gene Perturbation Atlas, Harmonizome

Up-regulated genes (250):
ABCD2 ABLIM3 ABT1 ACBD7 ACSL4 ACSL5 ACTMAP ADGRA3 ADGRE3 ADPRH AHNAK AK3 AKNAD1 AKR7A3 ALAS2 AMN ANKRD62 ANKRD63 APEX2 ARHGAP6 ARHGEF25 ARPP21 ASCL2 ATP10B ATP8B4
AVP AVPR1B B3GNT3 B4GAT1 BCO1 BEX2 BRDT BSND BTBD19 C11orf86 C19orf67 C1QL3 C22orf31 C2orf80 CALCA CALML6 CBY3 CCDC13 CCDC175 CCR3 CD177 CD28 CFAP99 CHCT1 CHRDL2
CHRM1 CHRNB4 CLUL1 CMAS COL19A1 COQ8A CPB1 CRH CSRP1 CSTL1 CYP2A13 DBN1 DENND6B DMC1 DMP1 DMTN DNAH8 DRD2 EAF1 ECE2 EPCIP EPHA10 EPHA5 ESPNL F10
F12 FAM124B FAM161B FAM178B FASTKD4 FBXO40 FGF8 FRMD4B GALNT9 GARIN1A GDF5 GLT6D1 GNB2 GPAT2 GPR21 GPR37L1 GPR61 GPR84 GPRASP1 GRM6 GZMM H3C13 H4C15 HDAC7 HES2
HEXA HLA-DQA2 HPCAL4 HPR HRG HSPB9 HSPBP1 ICAM2 IL1R1 IL6 INHBC IQCJ IRAG2 IST1 JARID2 KCNA2 KCNE1 KCNK5 KLF1 KLHDC4 KLHL6 KPNA4 L2HGDH LAIR1 LAMB3
LANCL2 LBP LEKR1 LIG3 LINC02798 LNX2 LPAR5 LRRC36 LRRC55 LY96 MAP3K19 MMRN2 MNX1 MPPED1 MPST MRLN MS4A15 MYO18B NAA11 NANOS3 NIPAL4 NR4A3 NYX OAS3 OR10A6
P2RX6 P2RY8 PAQR9 PARP10 PATZ1 PCDHA13 PCDHA3 PCDHGA2 PCDHGB7 PDYN PECAM1 PFN4 PGPEP1L PIGB PIGBOS1 PIK3CB PLCH2 PLTP POLR1C PON2 PPP1R17 PRAM1 PRELP PRICKLE4 PRIMPOL
PRSS21 PSD4 PSMD14 PTOV1 PTPRB PTPRC RAPGEF2 RDH16 REP15 RERGL SCN4B SELL SERPINA12 SGPL1 SLA SLC10A5 SLC16A5 SLC22A2 SLC25A34 SLC35D3 SLC38A1 SLC46A3 SLIT2 SLX9 SNAP91
SORCS2 SPACA5 SPAG4 SPATA31H1 SPATA45 SPINK13 SPINK2 SPRR1B SQOR STAP1 STYXL2 SYNE3 TAFA3 TAS2R46 TCEA3 TEX12 TIMM21 TIPRL TLCD2 TMEM121 TMIGD3 TMPRSS15 TMPRSS5 TMPRSS7 TMUB1
TOP1 TPBGL TPPP TRH TRMT10C TSLP TSSK4 TXNDC9 UBQLNL UFSP1 UPK3BL2 USF1 VGF VPREB3 VPS4B VXN WNK2 WNT4 XKR3 ZHX1 ZIC2 ZMYND15 ZNF285 ZNF33A ZNF543

Silenced gene: CUL9
